Gene list: CPC016 HEPG2 6H-aminopurvalanol a-10.0
Species: Homo sapiens
Database: Enrichr library LINCS L1000 Chem Pert
Set type: genes differentially expressed after treatment with a drug or compound
Resource: https://clue.io/

Up-regulated or higher (53):
ERAP1, EPS15, POLE2, UBQLN2, LSM14A, DTNA, LGR4, TDRD3, CYP2A7, C5, ATXN2L, GOLGA1, IDS, ZNF329, HNRNPAB, ARHGAP35, NPBWR2, LIG3, AP1S1, APOE, HAVCR1, DAP, ITGB6, SH3BP5, ASB4,
CYP51A1, BNIP3L, ADH5, ADCK2, RBM15B, GPR88, ATP2B3, BCR, DDB2, DICER1, MAPKBP1, ITGB5, KCNMA1, EDEM3, LCN2, ITGB4, ASMTL, ADCY2, BRD3OS, ARFGAP1, ALX3, MAPRE3, ATP6V0E1, RAB11FIP2, AKR1B1,
AVP, RAB3GAP1, GUF1

Down-regulated or lower (67):
ADGRE5 APEH ARPC2 ATP2C1 BABAM2 CACNA1I CCL5 CCZ1 CDK1 CDK10 CHIC2 CHRNA5 CNOT6 COASY CRIPT DAXX DDR2 DSG2 DYRK1B EAF2 ECEL1 EML3 FCER2 FKBP4 GFAP
HFE HNRNPH2 ICAM3 IL1B KLF3-AS1 MAMLD1 MAP2K2 MEIS3P1 MELK MTMR7 NBR1 NCR3 NPEPL1 PBX1 PKLR PLP1 PLS3 PLSCR2 PLXDC1 PMEPA1 PODXL PPP1R14B REEP4 RFPL2 RFX1
RNASEH2A RNH1 RPA1 RREB1 SATB1 SDC1 SHTN1 SLC29A1 SLC38A6 SLC38A7 SPINK2 SQLE SRC SS18 STAT5B XK XYLB
